Gene list: BC-43-HJ69_1uM
Species: Homo sapiens
Database: Harmonizome dataset NIBR DRUG-seq U2OS MoA Box Gene Expression Profiles
Description: Dose=1uM, Phenelzine, MAO Inhibitors targeting MAOA (Novartis, 3675)
Link: https://pubchem.ncbi.nlm.nih.gov/compound/3675
Set type: drug perturbation
Association: gene-drug perturbation associations by differential expression of gene following drug perturbation
Measurement: gene expression by RNA-seq

Increased expression (7):
MYL6 AKR1B15 RPL37 RPL35 TMSB10 MRPL52 GBP2

Decreased expression (3):
KTI12 CARM1 ENTPD6
